Gene set: Fatty Transporter Suppressive Neutrophils GSE126885 1
Species: Mus musculus
Database: Enrichr library RNAseq Automatic GEO Signatures Mouse
Study: GSE126885
Set type: genes differentially expressed between conditions of a GEO RNA-seq study

Up-regulated or higher (250):
Arl4c, Nampt, Bach1, Ptprb, Pomk, Col5a1, Ing3, Cd46, Cd84, Fut2, Fgl2, Snap23, Zbtb6, Ccdc80, Stard5, Azin1, Polr1f, Tle3, Ccdc146, Rab11fip4, Pspc1, Med12l, Aftph, Tmc7, Rb1cc1,
Gm14682, Nlrp12, Gm11346, Gm43103, Cebpd, Xylt1, Nptn, Mau2, Tet2, Gda, Tm6sf1, Tctn1, Nub1, Piezo2, Cyb5r1, Slc27a2, Trim30a, Tnfaip2, Adipor1, Fam76a, Lfng, Hrh2, Marcks, Sirpb1c, Amn1,
Bst1, Stk38, Bid, Trpv2, Clec7a, Mcmdc2, Zfp106, Trps1, Rab11fip5, Mdga2, Ogt, Rgs2, Scd4, Rarg, Cask, Zfp871, Ulk1, Ids, Sephs2, Hbp1, Bcl6, Znrf1, Mier1, Sirpb1b, Tpd52,
Trim30b, Ugt1a7c, Ripor2, Vps39, Alcam, Gm10521, Zbtb16, Arhgef3, Kdm5b, Hgsnat, Mef2a, Gm6030, Fuca2, Jak1, IL1F9, BC005624, Bcor, Rbm47, Pik3cg, Lpin2, Gpr82, Letm2, Tbc1d15, Fnip1, Sdcbp,
Rad1, Tbcc, Sycp2, Rgs3, Senp2, Mfsd6, Fam111a, Slc24a4, Rmdn1, Il13ra1, Eid2b, Cirsr, Arhgap25, Phf21a, Gm15366, Vrk1, H2bc6, 9930012K11Rik, Pten, Kcnj2, Ier5, Crebrf, Hdac4, Fam98c, Sfxn5,
Tasl, Asb7, Camk1d, Pak1ip1, Ptprc, Tshb, Rcbtb2, Ankrd66, Apbb1ip, Glipr1, Emb, Fgr, Zfp597, Gpr68, Gpr146, Slc44a1, Pals1, Sirt3, Gcnt1, Gsdme, Plek, Xpr1, Serp1, Fbxl20, Fndc3b,
Ro60, 1110065P20Rik, Gk, Lnpep, Slc35a5, Btg1, Zfand5, Vmp1, Lcp1, Cldn34c1, A830018L16Rik, Cerkl, C5ar2, Slc28a2b, Myd88, Syt11, H2bc23, Rab32, Kirrel3, Fnip2, Rnf167, Dock5, Eif2s3y, Lilrb4b, Slc25a37,
Niban1, Eif2ak3, Krr1, Hacd4, Klra2, Itprid2, Spry2, Plekhf1, Sp4, Clec1a, Sh3glb1, BC025446, Cap1, Mpp1, Macir, Mctp2, Skap2, Spata13, Bnip3, Lcp2, Gm6754, Nmrk2, Zbtb42, Amer2, Acbd5,
St3gal6, Frat1, Spata1, Cpd, Ddx3y, Rasa3, Anxa11, Flcn, Irf2bpl, Osgep, Myadm, Ift70a1, Rbl2, Rara, Speg, Sdr39u1, Ahrr, Ccpg1, Ngly1, Akap13, Ppt1, Zfp248, Ubr1, Rab7, Slco4a1,
Lilra6, Zmiz1, Tmem154, Eid1, Rbms1, Sorl1, Atg3, Map3k5, Ehd4, Gad1-ps, Sell, Jrkl, Dusp6, Marchf7, Fam217b, Runx2, Lins1, Cd33, Tbpl1, Ogfrl1, Ppp2r5a, Rab27a, Stat2, Zfp217, Cd302

Down-regulated or lower (250):
Abcd3, Acss1, Ak2, Ankrd9, Anp32e, Arap2, Asf1b, Aspm, Atp5f1d, Bcl2l1, Bcl7a, Bin1, Birc5, Blk, Btla, C2, Ccdc34, Ccdc50, Ccdc88b, Ccna2, Ccnb1, Ccnf, Cct3, Cd177, Cd19,
Cd72, Cd79b, Cd81, Cd83, Cdc25a, Cdca3, Cdca8, Cdk1, Cenpe, Cenpf, Cenph, Cenps, Cenpw, Chd3, Chil3, Cip2a, Cks1b, Crip1, Csrnp1, Cxcl2, Cybb, Dbi, Ddit4, Ddx21, Dmac1,
Dnmt1, Dusp2, Dut, Egr1, Eif4e3, Emc1, Engase, Eprs1, Ets2, Exog, Fbxo5, Fcer2a, Fcho1, Fcnb, Filip1l, Fmnl2, Fosb, Foxm1, Fundc2, G530012D18Rik, Galns, Galnt12, Ggta1, Gimap5, Gimap6,
Glb1, Gm11942, Gm26992, Gm4332, Gmnn, Got1, Gp1bb, Gpr171, Gramd2b, Gstt2, Gtf2i, H2-Ab1, H2-Eb1, H2-Ob, H2ac23, H4c3, Hilpda, Hint1, Hivep2, Hmgn1, Hook2, Hsp90aa1, Hsp90ab1, Hspa1a, Hspe1,
Hsph1, Hvcn1, Ifi213, Ighd, Ighg2b, Iglc1, Il21r, Incenp, Irf8, Itgb2l, Kif11, Kif20a, Kif20b, Klf4, Klhl6, Knstrn, Krt83, Lancl1, Lcn2, Ldhc, Lig1, Lman1, Lmnb2, Lsm7, Ltf,
Ly6a, Ly6c2, Map4k1, Mcm3, Mcm5, Mcm6, Mcm7, Me2, Metap2, Mllt6, Mndal, Mpnd, Mrpl37, Mrps26, Mrps6, mt-Nd1, Mt1, Myb, Mzb1, Ncapg, Ncoa7, Ndc1, Ndufa11, Ndufa12, Ndufa5,
Ngp, Nme1, Nt5c3, Nup210, Nusap1, Oas1g, Orm1, Parp1, Pclaf, Pcna, Pde4a, Pdrg1, Pelp1, Per1, Pgap1, Phlda1, Pkig, Plekho1, Pml, Pole4, Pou2f2, Prpf19, Ptprcap, Qsox1, Rabl6,
Ran, Ranbp1, Rangap1, Rasl11b, Rcn1, Rfc3, Rgs1, Rhoh, Romo1, Rpa1, Rpl10a, Rpl13, Rpl14, Rpl29, Rpl3, Rpl32, Rpl36, Rpl36al, Rpl36a, Rpl7, Rplp0, Rps15, Rps17, Rps18, Rps19, Rps28,
Rps4x, Rps5, Rps8, Rpsa, Rrm2, Rtcb, Scd1, Selenoh, Serpinb1a, Sfxn1, Sgo1, Sgo2a, Sik1, Ska1, Slamf6, Slc25a4, Lat2, Smc2, Snrpa1, Snrpd1, Snx5, Snx8, Spc25, Ssrp1, Stmn1,
Tacc3, Tagap, Tbca, Tcof1, Timm13, Timm50, Tmem130, Tmem160, Tmsb10, Tmsb10b, Tnfrsf13c, Top2a, Tpx2, Trp53i11, Trp53inp2, Tuba1b, Ube2c, Ubfd1, Ung, Usp5, Vav2, Rad51, Zfp318, Zmpste24
